# GSE134191 2 V 5 METFORMIN MOUSE

Organism: Mus musculus
Source: Enrichr library RummaGEO DrugPerturbations 2025
Set type: genes differentially expressed after treatment with a drug or compound
Resource: https://rummageo.com/

Up-regulated or higher (513):
Tinagl1, Tmem179, Ckap2l, Ttk, Sort1, Snrnp25, Dhrs2, Zfp768, Cln6, Aldh1l1, Cdkn3, Gpx8, Sgcg, Dmwd, Cacnb4, Champ1, Aif1l, Vcp, Shb, Tmem242, Tmem101, Abca5, Hspb2, Tnfsf9, Aacs,
Arpin, Enpp2, Dyrk1b, Slc7a8, Cd109, Hoxd13, Adhfe1, Gpr137b, Tmem205, Ptdss2, Dnph1, Fez1, Pih1d2, Alx1, Tnfrsf11b, Plscr3, Gpr143, Shroom2, Tmem107, Tspan12, Rps6ka6, Lhfpl2, Abhd10, Kctd1, Txnrd3,
Slc33a2, Cdca3, Tjp1, Renbp, Prune1, Rab32, Ankmy1, Ttc21b, Guca1a, Acvr1, Gtpbp8, Rasgrp3, Brs3, Efcab7, Tpx2, Chtf8, Aldh2, Caskin2, Fabp7, POM121C, Itpripl2, Slc37a4, Ca13, Crip2, Nectin2,
Zfp239, Bace2, Sestd1, Cyp20a1, Slc44a3, Klf15, Nadk2, Obsl1, Phldb1, Slc66a1, Tom1l2, Ccdc88a, Zic5, Gorab, Incenp, Gab2, Trnp1, Slc2a5, Sema3b, Tlr3, Clspn, Rassf8, Lrfn4, Scrg1, Atat1,
Tspan10, Stard8, Crocc, Zfp28, Zbtb42, Ckap4, Plcb3, Rasef, Wnk4, Elovl7, Cnn3, Clybl, Qser1, Chchd6, Hes1, Rtkn, Asah1, Sorbs3, Slc12a4, Oca2, Lrrc75a, Shc4, KIF4A, Mpzl1, Smo,
Lpcat2, Wdfy3, Cox7a1, Garem1, Rab17, Fbxl7, Prmt2, Man1c1, C1qtnf6, Cenpn, Kctd15, Rhoc, Dmrta2, Dnai1, Ddah1, Stmn1, Vdac1, Nicn1, Cdon, Bag2, Angptl2, Pomt1, Slc2a8, Abcc2, Cdhr4,
Cpne4, Cmtm5, Ggt7, Top1mt, Chek1, Spsb4, Trip13, Emilin1, Fam135a, Ern1, Plk1, Mospd3, Fam98c, Bnip3, KIAA1958, Mras, Mybl2, Zc4h2, Kif13b, Syde1, Mitf, Lrp12, Inppl1, Lgr4, Acox1,
Eif5a2, Tlcd3a, Crtap, Rorc, Got1, Farp1, Tns2, Lamc1, Mtss2, Mtnap1, Abat, Gjb2, Dct, Rad51, Mterf4, Cdc42ep5, Slc25a34, Zfyve21, Zfp629, Rnf128, Rcan1, Mfsd11, Hacd1, Aurkb, Laptm4b,
Tubb3, Smpd2, Smtnl1, Cyp4b1, Nit1, Nucb2, Naxd, Fbxl19, Tns3, Trib1, Snta1, Tmcc2, Gcat, Galm, Glt8d1, Klhl23, Fam114a1, Ap5s1, Adamts1, Ift22, Ulk3, Abcg8, Tead4, Mad1l1, Slc35f1,
Zan, Cdca8, Fkbp10, Zfp462, Ss18l2, Bltp3a, Jpt2, Mid2, Fkbp6, Zc3h12c, Plekhh3, Abcb10, Sanbr, Ica1, Lrrfip2, Cdh19, Pdzk1ip1, Ryk, Baiap2l1, Cyb5r1, Mgst1, Ptov1, Loxl3, Klhl5, Rnd2,
Cttnbp2nl, Ccdc136, Plxna1, Map4k5, Tmem141, Cpeb3, Dixdc1, Bbs2, Tmem184c, Gng7, Pkia, Ccdc38, Pon3, Cmc2, Oaf, Tssc4, Pacsin3, Ndrg4, Rhbdd3, Cacnb3, Ccdc92, Kif13a, Copz2, Hs1bp3, Ethe1,
Sema4c, Art5, Aspm, Gamt, 6430548M08Rik, Sdsl, Acy3, Fscn1, Nicol1, Cmbl, Cldn12, Ttc17, Frzb, Gnb5, Bub1, Gck, Abhd5, Nenf, Frmd6, Pianp, Dab2ip, Dbi, Npnt, Gng11, Tmem176a,
Sec14l2, KIAA0930, Src, Rgl3, Scrn1, Upp1, Bag3, Lpin3, Wdr35, Chsy3, Ak4, Fzd7, Ficd, Diaph3, Azgp1, Plxnd1, Aifm2, Il4, Abhd14a, Mcat, Btbd3, Dock7, Tead1, Mreg, Hlf,
Ankrd27, Lxn, Ltbr, Snx19, Coq8a, S100a1, Rapsn, Mlxipl, Megf8, Septin10, Rhou, Arl6, Kif22, Cmtm3, Pcolce, Pi4k2b, SGO2, Ctdspl, Pop1, Slc23a2, Gdf9, Maged1, Pgap4, Pfn2, Sspn,
Gadd45a, Cntfr, Rrm2, Asns, Pik3r3, Hspg2, Plod1, Adgrg1, Eya1, Ndufa12, Cd74, Nbdy, Axl, Enho, Ndc1, Rassf3, Plcb4, Jdp2, Uaca, Zdhhc2, Phka1, Msantd3, Snca, Tmem185b, Ptrh1,
Ctu1, Dpp7, Slc45a2, Recql5, Mcrip2, Tm4sf1, Fbxw8, Zfp219, Insc, Prox1, Gcsh, Speg, Ckb, Wwtr1, Rnf217, Tsen54, Rilpl1, Myo5a, Tbx2, Mis18bp1, Bcorl1, Acsl3, Prickle1, Intu, Whr1,
Slc27a4, Fkbp14, Syt9, Siva1, Mapk8ip1, Fbln1, Rbm20, Bfsp2, Synpo, Bahcc1, H6pd, Epn2, B3galt5, Hpgds, Lrrc59, Rab4a, Fuom, Alg8, Cdc6, Nudt2, Plpp3, Evc2, Miga2, Enpp5, Zfp532,
Tbx4, Spire1, Hdac6, Ctnnd1, Sgcb, Slc2a6, Aar2, Arhgef10l, Slc51a, Epha3, Evc, Klhdc10, Rab27a, Apoe, Steap3, Pla2g2e, Cadm4, Tsr2, Cutc, P3h1, Arl11, Cd81, Gpr158, Slc25a10, Gstcd,
B3glct, Plxnb2, Tyro3, Rusf1, Klhl30, Tmem116, Adgb, Emc9, Dsel, Sardh, Gjd3, Lmo7, Gsn, Rec114, Slc38a12, Wee1, Sdk1, Tpd52l1, Macrod2, Pdia6, Paqr4, Rap1gap, Jcad, Scarb1, Hhatl,
Ntmt1, Cdc42ep4, Dhcr7, Cpped1, Rnft2, Filip1, Flywch1, Scamp5, Spmip4, Tbc1d19, Pak1ip1, Adamtsl5, Sirpa, Comtd1, Brca1, Tdrd7, Dync2h1, Crat, Mrpl27, Cavin1, Ankfn1, Lrrc40, Dolpp1, Ogdh, Plekha8,
Acvrl1, Cul7, Ano1, Slc6a8, Eogt, Dip2c, Rhob, Slc66a2, Cav2, Wdr83, Spdl1, Gtse1, Tlcd1

Down-regulated or lower (216):
Rpl39, Ctla4, Trpt1, Rpl17, Fau, Apbb1ip, Lax1, Dipk2a, Rpl34, Trp53i11, Notch4, Hcst, Hdgfl3, Nova1, Sorl1, Spata13, Pced1b, Nedd9, Cenpc1, Egr2, Rps27a, Il21r, Psmb9, Sipa1l3, Rpl9,
Sidt1, Bcl3, Rps23, Cd3e, Tbc1d10c, Rac2, Ptger4, Eef1b2, Nfkbid, Crybg1, Sell, Gpr68, Rpl27a, Rpl24, Slamf6, Pcnx2, Rplp1, Pglyrp1, Rps21, Cst7, Gimap1, Btg2, Mbnl1, Cd226, Wdr89,
S1pr1, Egr3, Dusp10, Jaml, Cd5, Arrdc4, Cd53, Rasgrp1, Mycbp2, Snrpa, Trim25, Clcf1, Ccr7, Rpl11, Rplp0, Spint2, Irf8, Cd96, Ptprc, ZNF831, Skap1, Ctsw, Card11, Rpl12, Mcoln2,
Fcho1, Cd6, Rps13, Gtf2a1, Tshz3, Rps9, Il27ra, Adgrg5, Rps15, Elmo1, Itgb7, Flt1, Gzmb, Rps7, Rps29, Rpl37a, Rps17, Rps24, Trib2, Atp2a3, Il18r1, Crlf2, Lfng, Fam107b, Rplp2,
Arl4c, Dpp4, Alg11, Rpl35, Hsd11b1, Atp8a1, Rpl36a, Pkp3, Cd180, Zc3h12d, Rps11, S100a6, Rpl5, Homer1, Arhgap4, Isyna1, Gimap8, Cd247, Hcls1, Rpl13a, Rps3a1, Ikzf3, Rpl35a, Satb1, Hexim1,
Rps16, Atp8b4, Ecm2, Pik3r5, Ripor2, Shisa5, Rps25, Rnf213, Nkg7, Cd28, Rpl30, Rpl13, Rps20, Rnf125, Tlr1, Sh2d2a, Cd2, Acsbg1, Arid1a, Sh2d1a, Rps6, Unc5cl, Ece1, Rpl23, Rpl23a,
Ltb, Cnn2, Rpl18, Rps28, Rhobtb2, Klk8, Arhgap15, Vsir, Rps3, Rps19, Arhgef3, Myo1g, Grik4, Arhgef1, Gprin3, Gpr18, Tnfaip8l2, Stat1, Col3a1, Gata3, Acap1, F2r, Itk, Sla, Traf3ip3,
Samhd1, Cd47, Med21, Ap1s3, Ramp3, Rpl18a, Tnfsf8, Cps1, Sit1, Ptk2b, Klhl6, Atp6v1g2, Parvg, Prrt1, Ikzf1, Lsp1, Tmem156, Rps15a, Dock2, Limd2, Gmfg, Pecam1, Ptpn18, Gzmk, Sash3,
Rpl19, Rhof, Cyp2s1, Cd8a, Lef1, Sla2, Tnfrsf1b, Ildr1, Rps8, Atp10a, Rpl4, Rinl, Lratd1, Rps10, Rpl38, Il7r

Study: GSE134191
